Organism: Homo sapiens
Source: Harmonizome dataset LINCS L1000 CMAP CRISPR Knockout Consensus Signatures
Set type: gene perturbation
Association: gene-gene associations by differential expression of gene A following perturbation of gene B
Measurement: gene expression by L1000 assay

Increased expression (250):
DNAJA3, GNAS, CADM1, PFKP, TYMS, PCNA, SMAD3, GAB2, CEACAM6, TFF3, ADM, CEACAM5, MEF2C, PPP2R5E, SPINK1, LGALS3BP, BAG3, MAP7, IKBKE, CXCL13, DDX42, ARMCX3, RHOBTB3, SLC38A1, TPP1,
MED13, KANK1, PHACTR2, MET, PURA, DYNLL1, CUX1, KLF9, SCGB2A2, HELZ, HSPH1, PCLAF, PDGFC, GSTA1, HSPA1A, DPP8, MAN2A1, CDKN1A, ZNF281, TNFSF4, WARS1, ITPRID2, AMDHD2, GRIA2, PLEKHB1,
OXTR, TNIK, PLXNA2, GAPDH, NSA2, NAV2, HSD17B2, OSBPL10, ITGA3, PAM, GBP1, DDX21, ESF1, CD55, CXCL9, PCP4, AMIGO2, MAST4, WSB1, AKAP1, CYFIP2, ASNS, DDX17, SRSF1, PDPK1,
DYNC1LI2, RAP2A, HOMER1, SOBP, AKAP12, PRR7, DOCK9, ZBTB38, MYH9, CANX, KIF5B, HK2, VPS35, WT1, IGF1R, COL11A1, TNS3, C21orf91, SOCS1, RPS27L, AIM2, KMT5B, ADCY9, BTBD3, PMAIP1,
ZMAT3, FAM120A, KBTBD11, RUFY3, FNDC3B, AHCYL1, TAF9, SLC39A6, VPS13A, MTCL1, GCH1, CLINT1, MYC, HSPA9, OGT, PCDH9, HEXB, GALNT6, GRK5, ACTN1, TMEM260, BMP2, HACD1, SERPINB8, CCDC47,
IL32, PNN, ZBTB35, REEP1, ANKRD10, SOX4, PIEZO2, RRBP1, RAB14, PDXDC1, SEL1L3, SULT1C2, GAREM1, MAP2K1, ARPP19, LMO3, DAAM1, TRIM9, NNT, TASOR2, ME2, TBC1D9B, PLIN2, BRD4, SLC35D1,
SLC2A5, RABEP1, TAP1, RRAGD, LYPD1, NOAZFP, PLS1, COX7C, CA12, PLK2, RETREG1, EGR1, STIP1, MPPED2, SLC7A5, ARNT2, LPP, CEACAM1, ZNF91, ABAT, NOTCH2, HLA-G, CELF1, UGCG, AP3D1,
PDP1, ITGA6, H1-0, TARS1, TLK2, RGS20, GALNT2, DDX41, GGH, HSPA6, TESC, TRIO, NEDD4, HBEGF, CKS2, SNAPC1, GBP2, CREBZF, MARCHF3, TRIM44, SWAP70, PLCB4, RPS6KA3, CHRNA1, RGS13,
CXCL10, H3-3B, CDK5R1, ENPEP, BICD2, HMOX2, MYH10, MAP3K7CL, DNAJA1, CD79B, TPD52, SCAF4, DIPK1A, FEM1C, MID1, PPFIA1, FAF2, ALG8, PKD1P1, FBXL12, GKN1, FOXN3, CLSTN2, CX3CL1, ECM1,
HNRNPU, POLG2, TLE4, IL6R, MEF2A, RAPGEF4, RIN2, FGFR1, WDR1, CTSA, PDE8B, CTNND2, TENT4A, RFX5, MSX1, SLC20A1, MED1, RPS6KB1, SCN3A, CHRNA9, ZC3H11A, CHD7, NDFIP1, GPI, RAB3GAP2

Decreased expression (250):
CHP1, IFITM1, ADIRF, RPS4Y1, S100A9, CYP1B1, CSTA, SFRP1, ANPEP, FASN, NEFH, SERPINF1, DCXR, FGFR3, IFITM2, SLC5A6, CDKN2C, RARRES1, SELENBP1, ACP3, CETN2, OXA1L, CDCA4, DLK1, RAMP1,
CEP15, SERPINB6, EIF1AY, CLIC3, FBLN1, XPO7, ISLR, MDK, VWA5A, GAS6, IGFBP6, LGALS1, CLEC7A, RNASE1, DCN, PCOLCE, H1-2, TYROBP, IL1R1, CSGALNACT1, DEFB1, OLFML3, BPGM, FCGBP, PDCD4,
CHKB, CYBA, COX7A1, EFEMP1, KRT19, PRR5, ADD3, PDGFRL, RBM3, TACSTD2, IFITM3, DEGS1, STMN2, NDN, ID1, RGCC, CST6, PCGF2, BLTP2, MLF1, FIS1, CFH, STEAP1, ZNF185, PROM1,
MFAP2, MGP, MAFB, METRN, MARCHF2, OSR2, IFIT1, ADH1B, SELENOP, CDC42SE1, CRIP1, ST6GAL1, TGM2, SLC25A1, SDC1, IRF6, GPX1, H2AC25, DHCR24, TMSB15A, S100A14, TADA2A, GUK1, IDH2, RARRES2,
SERPINB9, PAMR1, SPON1, CDKN1B, COL6A2, WFDC2, CTNNAL1, FTH1, NUTF2, TRIM29, PENK, TMT1A, KRT15, KDM5D, SLPI, PALMD, SUMO3, SPARCL1, GABRP, CCL13, SRC, ZNF544, SERPINA3, SRGN, HMGA1,
CRYBG1, CEBPA, RNF144A, COL4A5, LTBP1, CCL5, CLEC4A, DAXX, SLC22A4, SLC2A4RG, CDH1, DHRS9, CRABP2, PRDX2, SPON2, CD1C, SEMA4C, MYCL, AEBP1, EIF5A, PDZD8, HAT1, MSMO1, CFD, MXRA5,
PITX3, NQO2, RNASE6, TSPAN1, NDUFB7, ABCG2, HLA-F-AS1, CDC42, MAOA, VSNL1, LEPR, CYP4B1, PI3, ID4, COL18A1, DDAH2, LPAR6, COLEC12, BGN, FXYD6, PRKAR2B, NEBL, LAMP3, PDLIM4, PDGFRA,
SNHG32, CXCL1, DNMT3B, SMAGP, FGFR4, TMEM231, S100A7, UBAC1, CES1, RLIG1, NVL, SEPTIN10, SETMAR, XCL1, AP2S1, SPA17, FCGR2B, KRT5, RRAS, ATP6V0D1, DPYD, FLOT2, SSR3, BPHL, PID1,
TRIM8, DLG5, PTGES, ACAT1, ASRGL1, DHRS3, GPR183, ITGA4, NBL1, ASS1, PER2, PPP2R3C, TMEM14B, APLP2, DYNC2H1, AHCY, GAS1, ELF3, PRPS1, DUOX1, WNT5A, NINJ2, RFNG, TUBB2A, GRHL2,
CTNNB1, SELENOW, HOPX, PRR5L, TCFL5, EPRS1, ZIC1, MS4A6A, RGS2, IMPA2, LTF, LTBP2, CHRDL1, HCLS1, REX1BD, ZNF217, AQP3, TBX3, GUCY1B1, YPEL5, FCGR3B, BACE1, GCHFR, BAMBI, MSMB

Gene set: S1PR3
sphingosine-1-phosphate receptor 3. This gene encodes a member of the EDG family of receptors, which are G protein-coupled receptors. This protein has been identified as a functional receptor for sphingosine 1-phosphate and likely contributes to the regulation of angiogenesis and vascular endothelial cell function. [provided by RefSeq, Jul 2008] (NCBI Entrez Gene Database, 1903)
Link: https://ncbi.nlm.nih.gov/gene/1903
